Organism: Homo sapiens
Source: Enrichr library RNAseq Automatic GEO Signatures Human
Set type: genes differentially expressed between conditions of a GEO RNA-seq study

Up-regulated or higher (250):
PPARD MYADM ABLIM3 S100A2 E2F7 CPA4 CKAP2L STEAP2 SULT1C2 AKAP12 COL12A1 AREG CYP1B1 TMTC1 CHST11 MBOAT2 PTPRU SEMA4B RHOF ADAM12 SERPIND1 NDRG1 RDH10 ITGB1 PTGES
B4GALT4 C2CD2 NGEF ADGRG1 DHRS9 THSD4 RALGPS2 ACTN1 ITPR3 S100A11 ITGA3 SLC30A1 S100A16 RETSAT CCDC141 KMT2D DUSP6 STK32A LRRK1 THBS1 FLNC CDCP1 ITGA6 DDIT4 MAP4K3
DST SORT1 AHNAK HPGD FHL1 LAMA3 COXFA4L3 VLDLR ZNF385A TBC1D8 ATP2B4 SRPX2 LAMA4 SLC22A23 ATG16L1 CXCL8 EFNB1 EPAS1 H1-0 ABCC3 ZBTB20 SERINC2 TIMM50 IL7R FGFR1
FBN1 SOX13 BAZ2A FOXL1 GLIPR1 ITGB5 RNF213 SEMA7A GALNT3 PDE5A ERRFI1 TMEM158 CAPN2 PDK4 CEMIP MARCKS MUC5AC TSPAN13 DOP1B CDH1 ACTB ATP1B1 VCAN HMGA2 MTSS1
ASS1 EXT1 LIF BCAR3 ANXA5 AP000769.1 S100A10 CADM2 DYNLRB1 CREB3L2 DEPP1 MUC5B FABP5 APBB2 APOBEC3C CHD2 APOBEC3G DSE RAI14 IL13RA2 ANXA2 LOXL2 KRT81 ADM CLK1
BDKRB2 TPM4 ANPEP PECAM1 ANGPTL4 SLC44A3-AS1 RND3 BMP2 RAPH1 TMED4 ITGAV ITGA5 CCDC80 CA12 FAM133A C3 AKR1C3 ZNF185 SCGB3A2 VEGFA FAR2 EGFR MAP1B LRP1 TFPI2
SH3PXD2A KLF6 GALNT12 LCN2 SPOCD1 IGFBP3 OGT IRAK2 CPD MYH9 FYB1 MYLK FERMT1 FABP4 STEAP3 ATXN3 PSD3 KRT75 C13orf42 UTRN ALDH1A3 CCN3 ANXA1 CP GABRP
HHLA1 PMP22 ABTB3 RSRP1 GFPT2 TENM4 NABP1 KLF7 KIAA1217 ADAM19 CSTB TRIO TNS4 LAMC2 ITGA2 NAV2 IQGAP3 ELF3 PTK2B S100A6 IGFBP4 FTH1 PIM1 PDE10A EMP1
CHMP1B2P ANXA10 SERPINE2 PLAU TAGLN2 BHLHE40 GALNT6 MILR1 MAVS GPC4 FN1 ZDHHC9 ABHD12B AKAP13 GTPBP2 PLAUR SORL1 MSN SYNE2 ZMIZ1 FSTL1 MAST4 OAS1 TRIM9 SPOCK1
CEP250 LTBP1 SLC20A1 SEL1L3 SCNN1G PLXNA3 SIPA1L1 NRP2 DHCR24 SIM2 UBR4 PFKFB4 MAPRE3 ACSL4 MCF2L2 TNFAIP6 LDLR PLIN2 FLNB ITGB4 RGS4 DYNC1H1 CD55 IL1B GPAT3

Down-regulated or lower (250):
ABI3BP, AC009022.1, ADGRF1, AIF1L, AK2, ALDH1A2, AMACR, AMD1, ANAPC13, ANKS1B, ANP32E, ANTXR2, ASF1A, ATP5F1B, ATP5MC1, ATP5PB, ATP5PO, BMP3, BRIX1, C5, C8orf33, CADPS2, CCL2, CCN2, CCNYL1,
CCT2, CCT4, CCT5, CCT6A, CDC25A, CDC6, CDH12, CDKN2C, CDKN3, CEP70, CHD3, CHEK2, CHML, CHST2, CMBL, COA7, COBLL1, COL5A2, COL8A1, CREG2, CRYBG1, CYFIP2, CYRIB, DAAM2, DCTN4,
DDX21, DDX5, DFFA, DHFR, DKK1, DNAH5, DNAJB11, DNTTIP2, DSC2, EDEM1, EIF3K, EIF5, ENO1, EPHA7, F2R, F2RL1, FAM111B, FEN1, FEZ2, FGF2, FH, FOXA1, FYTTD1, GAPDH, GEMIN5,
GLO1, GLUL, GNAS, GNPDA1, GON7, GPCPD1, GRPR, GTF3C6, HAPLN1, HDGF, HERC5, HEY1, HLA-B, HLA-C, HLA-DPA1, HMGN1, HMGN2, HMGN5, HNRNPC, HNRNPF, HOXA13, HOXB13, HSPA4, HSPA9, IFIT1,
IFIT2, IFIT3, IGF2BP2, ILF2, KRT18, LAP3, LDHA, LDHB, LMNB1, LPAR1, LPAR6, LRMDA, MAPT, MCAM, MCM2, MCM3, MCM4, METTL9, MGAT5, MINDY3, MITF, MMP1, MMP13, MRPL21, MRPS27,
MSH2, MT-CYB, MT-ND1, MTRR, NBEAP1, NCAM2, NCAPD3, NEDD4L, NES, NFKBIZ, NID1, NIP7, NOP56, NPM1, NPR3, NR2F1, NSUN2, PA2G4, PAICS, PAPSS2, PARM1, PARP1, PCCB, PEG10, PFN2,
PGM5, PHGDH, PI3, PIK3R3, PLAT, PLD6, POLR3B, POP1, PPIF, PPP1R10, PRDM8, PRDX2, PRICKLE1, PRKAR2B, PRMT5, PRR16, PSMB8, PSME2, PSMG1, PSPC1, PTGES3, PTMA, PTN, PTPRT, PWWP3B,
RAD18, RAE1, RBM12, RBM3, RBMX, RGS17, RGS2, RNF157, RPL7L1, RPS6KA6, RPSA, RRP1B, RRP9, RSL1D1, SAE1, SAMHD1, SF1, SF3A3, SFPQ, SGK1, SH2B3, SHISA3, SLBP, SLC35F2, SLC44A2,
SLIT2, SNHG32, SNRPN, SPRY1, SRRT, SRSF1, SRSF2, SRSF3, SRSF6, STMN1, STUM, SUPT16H, TACC1, TBXAS1, TCP1, TFDP2, TG, TIMM23, TLE4, TLL1, TMEM106C, TMEM41A, TMEM97, TMPO, TMPRSS15,
TMSB4X, TOMM22, TOP1, TRA2B, TRMT10C, TSR1, TTC3, TXNDC5, TYMS, U2SURP, UCHL1, UHRF1, UNC5C, UNG, UQCRC2, UQCRFS1, URB2, USP14, USP22, UTP4, UTS2B, VGF, WWTR1, XRCC6, ZNF664

Gene list: Repressor Double-Negative Coordinating Stemness GSE103074 2
Study: GSE103074
